# Increased drug resistance in NCI-H460, TH588 4 µM

Organism: Homo sapiens
Source: BioGRID ORCS
Library: Kinase and Cell Cycle Subpools from Human CRISPR Knockout Pooled Libraries (CRISPRn, knockout, Cas9)
Format: Pool, positive selection
Genes scored: 1490
Analysis: MAGeCK-MLE
Hit criterion: Score.1 (Log2FC) > 0.0 AND Score.3 (FDR) < 0.2
Study: Gul N (2019), PMID 31604991

Authors screened for mutations that rescue the cytotoxic effect of TH588

Hits (42):
- TP53 (tumor protein p53): Log2FC 3.54
- USP28 (ubiquitin specific peptidase 28): Log2FC 2.22
- TPX2 (TPX2 microtubule nucleation factor): Log2FC 1.76
- USP8 (ubiquitin specific peptidase 8): Log2FC 1.53
- YEATS4 (YEATS domain containing 4): Log2FC 1.43
- CAB39 (calcium binding protein 39): Log2FC 1.37
- CGREF1 (cell growth regulator with EF-hand domain 1): Log2FC 1.23
- NUMA1 (nuclear mitotic apparatus protein 1): Log2FC 1.22
- FZR1 (fizzy and cell division cycle 20 related 1): Log2FC 1.22
- SSNA1 (SS nuclear autoantigen 1): Log2FC 1.21
- EIF2AK4 (eukaryotic translation initiation factor 2 alpha kinase 4): Log2FC 1.16
- RACGAP1 (Rac GTPase activating protein 1): Log2FC 1.08
- NUP107 (nucleoporin 107): Log2FC 1.08
- MAPRE1 (microtubule associated protein RP/EB family member 1): Log2FC 1.06
- KPNA2 (karyopherin subunit alpha 2): Log2FC 1.02
- SPDYC (speedy/RINGO cell cycle regulator family member C): Log2FC 1.02
- MCM6 (minichromosome maintenance complex component 6): Log2FC 1.01
- ARHGEF10 (Rho guanine nucleotide exchange factor 10): Log2FC 0.987
- KIF23 (kinesin family member 23): Log2FC 0.98
- CINP (cyclin dependent kinase 2 interacting protein): Log2FC 0.975
- CENPF (centromere protein F): Log2FC 0.964
- MSH4 (mutS homolog 4): Log2FC 0.961
- RIF1 (replication timing regulatory factor 1): Log2FC 0.961
- RAB1A (RAB1A, member RAS oncogene family): Log2FC 0.959
- SEPTIN11 (septin 11): Log2FC 0.947
- BIRC5 (baculoviral IAP repeat containing 5): Log2FC 0.944
- TERF2 (telomeric repeat binding factor 2): Log2FC 0.94
- IKBKB (inhibitor of nuclear factor kappa B kinase subunit beta): Log2FC 0.799
- PLK1 (polo like kinase 1): Log2FC 0.776
- LMTK1 (lemur tail kinase 1): Log2FC 0.643
- STK17A (serine/threonine kinase 17a): Log2FC 0.627
- MUSK (muscle associated receptor tyrosine kinase): Log2FC 0.61
- ABL1 (ABL proto-oncogene 1, non-receptor tyrosine kinase): Log2FC 0.6
- WNK1 (WNK lysine deficient protein kinase 1): Log2FC 0.58
- CSNK1E (casein kinase 1 epsilon): Log2FC 0.577
- STYK1 (STY kinase 1): Log2FC 0.576
- AURKA (aurora kinase A): Log2FC 0.574
- PNCK (pregnancy up-regulated nonubiquitous CaM kinase): Log2FC 0.572
- CDK16 (cyclin dependent kinase 16): Log2FC 0.56
- BRD3 (bromodomain containing 3): Log2FC 0.554
- GRK5 (G protein-coupled receptor kinase 5): Log2FC 0.552
- TRIM24 (tripartite motif containing 24): Log2FC 0.55

Cells: NCI-H460 (Large Cell Lung Cancer Cell Line)
Setup: Drug Exposure, 18 Days, TH588 4 µM
Phenotype: response to chemicals
